BRD-K77690805_-666_HEPG2_6.0_h_10.0_um
Homo sapiens, Harmonizome dataset LINCS L1000 CMAP Signatures of Differentially Expressed Genes for Small Molecules

Set type: small molecule perturbation
Association: gene-small molecule associations by differential expression of gene following small molecule perturbation
Measurement: gene expression by L1000 assay

Increased expression (60):
1060P11.3, APBB2, ARG2, ARL4C, ASPN, ASS1, ATP11B, CD40, CD93, CHI3L1, COL8A2, CPE, CYP4B1, DBI, DKK3, DPT, DPYSL3, EML1, EPAS1, ETV5, FILIP1L, G0S2, GPNMB, GRB7, GUCY1B1,
GULP1, HADH, HDAC9, HLA-DQA1, IDO1, IFNAR1, IGL, KCNK3, LMO3, MFAP5, MME, MSLN, PCLO, PDZD2, PECAM1, PIK3CA, PPOX, PRKCI, PRUNE2, PTN, RGCC, RGS5, SLCO3A1, SNX7, SPINT1,
ST18, STON1, TCF4, TES, TMEM165, TMSB15A, TSPAN12, TUBA1A, WARS1, XIST

Decreased expression (54):
AHNAK, AKR1C3, ALDH1A1, AQP3, ARL6IP5, BMI1, C2CD2, CDH2, COMMD3, CTSH, CXCL12, DDX3Y, DKK1, F12, F3, FABP1, FGF13, HOXC10, HOXC6, ID2, IL6ST, INPP4B, LTF, LY6D, MAMLD1,
MARCKS, ME1, ME2, MGP, MMP12, NR2F2, NUDT4, PAICS, PLS3, PRAME, PSMD10, RAB14, RPL38, RPS11, SERPINE2, SLC27A2, SLPI, SPATS2L, STK17A, TCN1, TFF1, TFF3, THOC2, TLR4, TMED2,
TNFRSF11B, TSPAN8, UBE2A, ZNF586
